# BRD-K36815183

Organism: Homo sapiens
Source: Harmonizome dataset LINCS L1000 CMAP Chemical Perturbation Consensus Signatures
Set type: small molecule perturbation
Association: gene-small molecule associations by differential expression of gene following small molecule perturbation
Measurement: gene expression by L1000 assay

Increased expression (223):
ZNF518A, ERCC6L, MAPRE1, CD2, ZNF84, PLK4, DBF4, ZMYM4, PPP1R8, HAUS3, HMGN2, CASC3, DOP1A, CCDC88C, CHUK, DCLRE1A, DHX15, RPP30, MFAP3, UBR7, EDDM3A, SLC25A16, YTHDF3, CHMP3, MRTFB,
ATP5F1A, MCM9, DNA2, DDX6, TRMT5, WRN, ZBTB14, BLTP3B, NAP1L2, INTS12, MPHOSPH10, BCL11B, PPP2R5C, HMGN3, GCNT2, HMG20A, DHX29, COL2A1, UBP1, TGDS, IMPA1, THUMPD1, SNX6, HHIPL2, MBIP,
TIAL1, ALG6, CLASP2, ETAA1, LIN7C, FBXO5, C5orf15, IRX5, METTL4, PPP2R5A, ORC5, USP1, KRT13, ALMS1, GOLGA4, SOCS5, ICE2, KIF11, TATDN2, MRPL49, KBTBD4, POLD3, BCKDHB, ARSB, ERLIN1,
STAG1, DDI2, RERGL, DDX1, STK26, E2F6, BTAF1, UNC50, GZMK, SRSF3, KIF4A, SPDL1, RIT1, SEPTIN7, UBE2D3, PPP4R3B, HJURP, AURKA, ZNF142, PHF3, CDC73, SOCS6, RALGAPA1, PUS7L, ATP5MF,
SLC25A3, ZNF638, SGCB, CCSER2, ADNP2, ZNF442, SRF, HMGB2, ARHGAP11A, QRICH1, BBS9, PKN2, RASA1, MORC3, CENPC, CEP152, ZNF174, ZFP69B, DEK, GFOD3P, PPP1R12A, GAL3ST4, CENPI, ATF2, APOOL,
CEP97, TAF5, BTD, GLMN, ZNF764, SOX11, FECH, KIF18A, AFG2B, TRAPPC4, CEBPD, SESN1, LRRC15, CHFR, ACKR5, POLB, RCOR3, TTI2, CABYR, SLC35F5, ATAD2B, TAS2R10, PIK3C3, UBE2Z, BAG4,
GLUD1, REST, ARHGAP19, HMGXB4, MCMBP, TMEM254, CASP7, ZNF267, CD83, SAYSD1, THBS4, SETD2, ETF1, MIOS, PPWD1, KCMF1, RANBP6, SLC38A6, CDK1, SMC5, SLC25A46, UBE2D1, CCNT2, CDC5L, H2AZ1,
AIMP1, SLC25A36, NHLRC2, XPO1, KAZALD1, CDCA8, RPS6KC1, PCNX4, MANEA, NUP54, BMI1, TIA1, TENT4A, SIRPG, CDC23, ELF2, SYCP2, TFEC, XCL1, CTSK, MRPL44, SLC30A9, MRFAP1L1, EDDM3B, ZCCHC8,
DDHD2, ARMCX5, NUDT13, IMPACT, TBC1D12, CUZD1, SEC24A, RASSF8, WAPL, TNFAIP8, SNX2, SF3B3, MUL1, SEPTIN11, CENPE, AKAP7, BARD1, CDC25C, NUP50, LIPT1, COX7A2, COPS3, TTK

Decreased expression (197):
FCHO1, MEGF8, DENND3, ADAM17, KLK8, CES3, GATAD2A, KLF4, MMP15, CBLC, RAC2, ITGB4, INPP5D, MEG3, CAPN5, UBE2H, PPP6R1, BAZ2A, RHBDF2, CDHR5, TNK2, TNFSF14, GTF2F1, MPST, CALR,
ADAM19, ETV6, PLAT, MKNK2, GOLGA2, IQSEC3, PEX16, PRNP, BBC3, RAPGEF3, DDX49, SIGMAR1, CDC37, TASL, PSD4, ECE1, RGCC, SOX4, FADS3, INHBB, HTR1E, ADORA2B, PPP5C, CACNB4, CDR2L,
INHBC, ABCF2, PRKCD, RAPGEF1, LAMTOR2, SDK2, EGFR, KDM4B, TGM4, HSF1, FASN, PLIN3, NUP210, APH1A, NOP14-AS1, EIF4EBP1, ZNF224, ZNF205, ADGRG1, CAMK1D, ZNF665, SLC6A11, ZNF787, POM121, KRT8,
HRAS, JAK3, KLK7, KCNJ5, DLG4, SH3GLB2, RASA3, UNC93B1, PROCR, KCTD17, NT5C, ZMYND8, CDX1, ARL4C, TTPAL, KLK10, FOXP3, SLC16A3, DTX4, TSHZ2, GIPC1, P2RX5, LOXL1, PDPR, PGF,
FAM30A, PRKAG2, SERGEF, EDN1, CNOT3, ST6GALNAC4, PRMT2IP, SLC34A2, TAF10, DOK5, MORN1, CACNB3, MGLL, GLTP, AQP8, SAMD14, SPINT1, TSHB, NCLN, CAPN15, PWWP3A, CLPP, LRP3, KRT83, CDK5R2,
DEFA6, RAB14, RASSF7, WBP2, UBXN7, TRABD, TRPV6, LIMK1, PON3, CCNJL, PITPNM1, SEMA3C, PTPN6, TMEM259, FLI1, ELAVL1, OPHN1, AMIGO2, MGAT3, EXD3, TMEM40, CYP17A1, IGFALS, POLG, P4HB,
CC2D1A, SGCE, MGAT4B, SERPINE1, CSH1, HMOX2, ATP2B2, PTK2B, IGSF9B, PNPLA2, ALPK1, CDH22, NPIPB3, PADI3, PML, ELAVL3, UTRN, TNFSF8, IFT57, FAM174C, PPARA, SHARPIN, SLC6A4, NPDC1, AGPS,
DOHH, MYO1A, BAX, AP3D1, PPARD, PMAIP1, RNF126, EPS8L3, PKN1, GDF10, NADSYN1, IL36RN, NBPF10, CTSD, PRKACA, PTK6, CARD10, AHNAK, TBXA2R, ADAP1, CYP11B2, KCNK10
